Organism: Homo sapiens
Source: Harmonizome dataset LINCS L1000 CMAP Signatures of Differentially Expressed Genes for Small Molecules
Set type: small molecule perturbation
Association: gene-small molecule associations by differential expression of gene following small molecule perturbation
Measurement: gene expression by L1000 assay

Increased expression (64):
- 1060P11.3
- AEBP1 (AE binding protein 1)
- AKR1B1 (aldo-keto reductase family 1 member B)
- ALDH1A1 (aldehyde dehydrogenase 1 family member A1)
- ALDH1A3 (aldehyde dehydrogenase 1 family member A3)
- AMPD3 (adenosine monophosphate deaminase 3)
- APOD (apolipoprotein D)
- CALD1 (caldesmon 1)
- CAV2 (caveolin 2)
- COMP (cartilage oligomeric matrix protein)
- CXCL8 (C-X-C motif chemokine ligand 8)
- DAPK1 (death associated protein kinase 1)
- EMP1 (epithelial membrane protein 1)
- ENO2 (enolase 2)
- FABP1 (fatty acid binding protein 1)
- FAP (fibroblast activation protein alpha)
- FGF9 (fibroblast growth factor 9)
- GCNT3 (glucosaminyl (N-acetyl) transferase 3, mucin type)
- GMDS (GDP-mannose 4,6-dehydratase)
- GPI (glucose-6-phosphate isomerase)
- GPM6A (glycoprotein M6A)
- HLA-DQA1 (major histocompatibility complex, class II, DQ alpha 1)
- HSD11B1 (hydroxysteroid 11-beta dehydrogenase 1)
- IGFBP5 (insulin like growth factor binding protein 5)
- IGHM (immunoglobulin heavy constant mu)
- IGKV3-20 (immunoglobulin kappa variable 3-20)
- IGLV1-40 (immunoglobulin lambda variable 1-40)
- INHBA (inhibin subunit beta A)
- LOX (lysyl oxidase)
- LUC7L3 (LUC7 like 3 pre-mRNA splicing factor)
- MAN1A1 (mannosidase alpha class 1A member 1)
- MAOA (monoamine oxidase A)
- MAST2 (microtubule associated serine/threonine kinase 2)
- ME1 (malic enzyme 1)
- MLF1 (myeloid leukemia factor 1)
- MT1M (metallothionein 1M)
- MUC4 (mucin 4, cell surface associated)
- MXRA7 (matrix remodeling associated 7)
- NT5E (5'-nucleotidase ecto)
- OLFM4 (olfactomedin 4)
- PCCA (propionyl-CoA carboxylase subunit alpha)
- PCDH9 (protocadherin 9)
- PCSK5 (proprotein convertase subtilisin/kexin type 5)
- PLA2G2A (phospholipase A2 group IIA)
- PLAGL1 (PLAG1 like zinc finger 1)
- PLOD2 (procollagen-lysine,2-oxoglutarate 5-dioxygenase 2)
- PSPH (phosphoserine phosphatase)
- RAB2A (RAB2A, member RAS oncogene family)
- RAC2 (Rac family small GTPase 2)
- SCYL3 (SCY1 like pseudokinase 3)
- SERPINA3 (serpin family A member 3)
- SERPINB7 (serpin family B member 7)
- SERPINE1 (serpin family E member 1)
- SERPINE2 (serpin family E member 2)
- SFRP1 (secreted frizzled related protein 1)
- SFRP4 (secreted frizzled related protein 4)
- SLC1A1 (solute carrier family 1 member 1)
- SRPX (sushi repeat containing protein X-linked)
- TFPI2 (tissue factor pathway inhibitor 2)
- THBS4 (thrombospondin 4)
- TMEM45A (transmembrane protein 45A)
- TSPAN8 (tetraspanin 8)
- TTC3 (tetratricopeptide repeat domain 3)
- UCHL1 (ubiquitin C-terminal hydrolase L1)

Decreased expression (66):
- ADO (2-aminoethanethiol dioxygenase)
- AHR (aryl hydrocarbon receptor)
- ARHGEF3 (Rho guanine nucleotide exchange factor 3)
- AURKA (aurora kinase A)
- AUTS2 (activator of transcription and developmental regulator AUTS2)
- BAMBI (BMP and activin membrane bound inhibitor)
- BST2 (bone marrow stromal cell antigen 2)
- CCNE2 (cyclin E2)
- CDC25A (cell division cycle 25A)
- CEBPA (CCAAT enhancer binding protein alpha)
- CITED2 (Cbp/p300 interacting transactivator with ED-rich tail 2)
- CLP1 (cleavage factor polyribonucleotide kinase subunit 1)
- CPB1 (carboxypeptidase B1)
- CX3CR1 (C-X3-C motif chemokine receptor 1)
- CXCL14 (C-X-C motif chemokine ligand 14)
- DDIT4 (DNA damage inducible transcript 4)
- DDX28 (DEAD-box helicase 28)
- DNAJA3 (DnaJ heat shock protein family (Hsp40) member A3)
- DNAJB1 (DnaJ heat shock protein family (Hsp40) member B1)
- DUSP5 (dual specificity phosphatase 5)
- ESR1 (estrogen receptor 1)
- FASTKD5 (FASTK mitochondrial RNA regulator 5)
- FBP1 (fructose-bisphosphatase 1)
- GATA3 (GATA binding protein 3)
- GNAS (GNAS complex locus)
- GSTM1 (glutathione S-transferase mu 1)
- H2BC12 (H2B clustered histone 12)
- HES1 (hes family bHLH transcription factor 1)
- ID1 (inhibitor of DNA binding 1)
- ID2 (inhibitor of DNA binding 2)
- IER2 (immediate early response 2)
- IER3 (immediate early response 3)
- IER5 (immediate early response 5)
- IFNGR1 (interferon gamma receptor 1)
- IGL (immunoglobulin lambda locus)
- MCL1 (MCL1 apoptosis regulator, BCL2 family member)
- MGAT2 (alpha-1,6-mannosyl-glycoprotein 2-beta-N-acetylglucosaminyltransferase)
- MYC (MYC proto-oncogene, bHLH transcription factor)
- NAT1 (N-acetyltransferase 1)
- NET1 (neuroepithelial cell transforming 1)
- NFKBIA (NFKB inhibitor alpha)
- PHLDA1 (pleckstrin homology like domain family A member 1)
- PLAC8 (placenta associated 8)
- PLK2 (polo like kinase 2)
- PTGER4 (prostaglandin E receptor 4)
- RAP2B (RAP2B, member of RAS oncogene family)
- RPP38 (ribonuclease P/MRP subunit p38)
- SCARB2 (scavenger receptor class B member 2)
- SESN1 (sestrin 1)
- SLC30A1 (solute carrier family 30 member 1)
- SMG8 (SMG8 nonsense mediated mRNA decay factor)
- SOX4 (SRY-box transcription factor 4)
- SUB1 (SUB1 regulator of transcription)
- SUPV3L1 (Suv3 like RNA helicase)
- SUV39H1 (SUV39H1 histone lysine methyltransferase)
- TACSTD2 (tumor associated calcium signal transducer 2)
- TBX3 (T-box transcription factor 3)
- TCFL5 (transcription factor like 5)
- TFAP2A (transcription factor AP-2 alpha)
- TFAP2C (transcription factor AP-2 gamma)
- TIPARP (TCDD inducible poly(ADP-ribose) polymerase)
- TNS3 (tensin 3)
- TSKU (tsukushi, small leucine rich proteoglycan)
- VCAM1 (vascular cell adhesion molecule 1)
- ZFP36L2 (ZFP36 like 2 zinc finger CCCH-type)
- ZNF217 (zinc finger protein 217)

Gene list: BRD-K88573743_A443654_MCF7_3_h_3.33_um
